Organism: Homo sapiens
Source: Harmonizome dataset Tahoe Therapeutics Tahoe 100M Perturbation Atlas
Set type: drug perturbation
Association: gene-drug perturbation associations by differential expression of gene following drug perturbation
Measurement: gene expression by RNA-seq

Increased expression (100):
- FN1 (fibronectin 1)
- EFNA5 (ephrin A5)
- CD55 (CD55 molecule (Cromer blood group))
- EEF2 (eukaryotic translation elongation factor 2)
- GBE1 (1,4-alpha-glucan branching enzyme 1)
- MYOF (myoferlin)
- IGFBP3 (insulin like growth factor binding protein 3)
- MCL1 (MCL1 apoptosis regulator, BCL2 family member)
- RASSF8 (Ras association domain family member 8)
- ABL2 (ABL proto-oncogene 2, non-receptor tyrosine kinase)
- LIMCH1 (LIM and calponin homology domains 1)
- SCD (stearoyl-CoA desaturase)
- HERC4 (HECT and RLD domain containing E3 ubiquitin protein ligase 4)
- AGAP1 (ArfGAP with GTPase domain, ankyrin repeat and PH domain 1)
- TRIO (trio Rho guanine nucleotide exchange factor)
- GPRC5A (G protein-coupled receptor class C group 5 member A)
- SAMD4A (sterile alpha motif domain containing 4A)
- EZR (ezrin)
- TNFAIP3 (TNF alpha induced protein 3)
- GDA (guanine deaminase)
- PITPNC1 (phosphatidylinositol transfer protein cytoplasmic 1)
- ADAMTS6 (ADAM metallopeptidase with thrombospondin type 1 motif 6)
- SRGAP1 (SLIT-ROBO Rho GTPase activating protein 1)
- CD109 (CD109 molecule)
- HSP90AB1 (heat shock protein 90 alpha family class B member 1)
- LRRFIP1 (LRR binding FLII interacting protein 1)
- FNIP1 (folliculin interacting protein 1)
- SPTBN1 (spectrin beta, non-erythrocytic 1)
- CANX (calnexin)
- PGK1 (phosphoglycerate kinase 1)
- DYNC1H1 (dynein cytoplasmic 1 heavy chain 1)
- USP34 (ubiquitin specific peptidase 34)
- DNER (delta/notch like EGF repeat containing)
- CDH13 (cadherin 13)
- ANXA1 (annexin A1)
- CD44 (CD44 molecule (IN blood group))
- SH3KBP1 (SH3 domain containing kinase binding protein 1)
- CRIM1 (cysteine rich transmembrane BMP regulator 1)
- EPB41L3 (erythrocyte membrane protein band 4.1 like 3)
- STC2 (stanniocalcin 2)
- NPAS2 (neuronal PAS domain protein 2)
- TM4SF1 (transmembrane 4 L six family member 1)
- DDIT4 (DNA damage inducible transcript 4)
- PCBP2 (poly(rC) binding protein 2)
- HDAC4 (histone deacetylase 4)
- AKAP13 (A-kinase anchoring protein 13)
- LDHA (lactate dehydrogenase A)
- ITPRID2 (ITPR interacting domain containing 2)
- INHBA (inhibin subunit beta A)
- DST (dystonin)
- ZEB2 (zinc finger E-box binding homeobox 2)
- FLNB (filamin B)
- AKAP12 (A-kinase anchoring protein 12)
- FLNA (filamin A)
- ANXA2 (annexin A2)
- ESYT2 (extended synaptotagmin 2)
- BNIP3L (BCL2 interacting protein 3 like)
- DOCK5 (dedicator of cytokinesis 5)
- FNDC3B (fibronectin type III domain containing 3B)
- STC1 (stanniocalcin 1)
- SERPINE2 (serpin family E member 2)
- TBC1D22A (TBC1 domain family member 22A)
- PRELID2 (PRELI domain containing 2)
- BASP1 (brain abundant membrane attached signal protein 1)
- CACNA2D3 (calcium voltage-gated channel auxiliary subunit alpha2delta 3)
- FNDC3A (fibronectin type III domain containing 3A)
- SLC2A3 (solute carrier family 2 member 3)
- TMX4 (thioredoxin related transmembrane protein 4)
- DENND1A (DENN domain containing 1A)
- NBEAL1 (neurobeachin like 1)
- ABLIM1 (actin binding LIM protein 1)
- TNFRSF19 (TNF receptor superfamily member 19)
- JMJD1C (jumonji domain containing 1C)
- ADGRD1 (adhesion G protein-coupled receptor D1)
- EXT1 (exostosin glycosyltransferase 1)
- HDLBP (high density lipoprotein binding protein)
- NPC1 (NPC intracellular cholesterol transporter 1)
- COPA (coat protein complex I subunit alpha)
- ERRFI1 (ERBB receptor feedback inhibitor 1)
- TBC1D8 (TBC1 domain family member 8)
- ATXN1 (ataxin 1)
- PYGL (glycogen phosphorylase L)
- PCBP3 (poly(rC) binding protein 3)
- SLC38A2 (solute carrier family 38 member 2)
- DGKD (diacylglycerol kinase delta)
- VPS13C (vacuolar protein sorting 13 homolog C)
- LAMC1 (laminin subunit gamma 1)
- BSG (basigin (Ok blood group))
- SMOC1 (SPARC related modular calcium binding 1)
- IQGAP1 (IQ motif containing GTPase activating protein 1)
- SEC31A (SEC31 homolog A, COPII component)
- PDE10A (phosphodiesterase 10A)
- HIVEP2 (HIVEP zinc finger 2)
- AVL9 (AVL9 cell migration associated)
- RAB7A (RAB7A, member RAS oncogene family)
- NCOR2 (nuclear receptor corepressor 2)
- PRRC2C (proline rich coiled-coil 2C)
- ASCC3 (activating signal cointegrator 1 complex subunit 3)
- PTEN (phosphatase and tensin homolog)
- AGTPBP1 (ATP/GTP binding carboxypeptidase 1)

Decreased expression (100):
- GAPDH (glyceraldehyde-3-phosphate dehydrogenase)
- FTL (ferritin light chain)
- TMSB10 (thymosin beta 10)
- HSP90B1 (heat shock protein 90 beta family member 1)
- RPLP1 (ribosomal protein lateral stalk subunit P1)
- RPS6 (ribosomal protein S6)
- PTMA (prothymosin alpha)
- RPL37A (ribosomal protein L37a)
- RPS8 (ribosomal protein S8)
- HSP90AA1 (heat shock protein 90 alpha family class A member 1)
- HSPA5 (heat shock protein family A (Hsp70) member 5)
- NAP1L1 (nucleosome assembly protein 1 like 1)
- RPS24 (ribosomal protein S24)
- RPS19 (ribosomal protein S19)
- RPL12 (ribosomal protein L12)
- RPL23 (ribosomal protein L23)
- RPL19 (ribosomal protein L19)
- GRAMD1B (GRAM domain containing 1B)
- RPL26 (ribosomal protein L26)
- RPS12 (ribosomal protein S12)
- RPS23 (ribosomal protein S23)
- RPS2 (ribosomal protein S2)
- RPLP2 (ribosomal protein lateral stalk subunit P2)
- MT2A (metallothionein 2A)
- CENPF (centromere protein F)
- RPS16 (ribosomal protein S16)
- RPS29 (ribosomal protein S29)
- RGS2 (regulator of G protein signaling 2)
- GNAS (GNAS complex locus)
- HSPD1 (heat shock protein family D (Hsp60) member 1)
- NEK7 (NIMA related kinase 7)
- RPS21 (ribosomal protein S21)
- RPL35A (ribosomal protein L35a)
- RPL11 (ribosomal protein L11)
- RPL36 (ribosomal protein L36)
- RPL34 (ribosomal protein L34)
- RPS25 (ribosomal protein S25)
- NALF1 (NALCN channel auxiliary factor 1)
- RPL31 (ribosomal protein L31)
- RPS14 (ribosomal protein S14)
- S100A6 (S100 calcium binding protein A6)
- RPL37 (ribosomal protein L37)
- WSB1 (WD repeat and SOCS box containing 1)
- RNF145 (ring finger protein 145)
- HNRNPA2B1 (heterogeneous nuclear ribonucleoprotein A2/B1)
- WAC (WW domain containing adaptor with coiled-coil)
- RPL38 (ribosomal protein L38)
- SPOCK1 (SPARC (osteonectin), cwcv and kazal like domains proteoglycan 1)
- RPL35 (ribosomal protein L35)
- RPLP0 (ribosomal protein lateral stalk subunit P0)
- RPS27 (ribosomal protein S27)
- USP3 (ubiquitin specific peptidase 3)
- PRKN (parkin RBR E3 ubiquitin protein ligase)
- RPS17 (ribosomal protein S17)
- RPS3 (ribosomal protein S3)
- RPL5 (ribosomal protein L5)
- B4GALT5 (beta-1,4-galactosyltransferase 5)
- RPL27 (ribosomal protein L27)
- KMT2E (lysine methyltransferase 2E (inactive))
- DHX9 (DExH-box helicase 9)
- ASPM (assembly factor for spindle microtubules)
- ARID4B (AT-rich interaction domain 4B)
- RPS27A (ribosomal protein S27a)
- RPL17-C18orf32 (RPL17-C18orf32 readthrough)
- HNRNPU (heterogeneous nuclear ribonucleoprotein U)
- SLC7A11 (solute carrier family 7 member 11)
- RPL39 (ribosomal protein L39)
- RPS13 (ribosomal protein S13)
- RPL9 (ribosomal protein L9)
- B2M (beta-2-microglobulin)
- RPS20 (ribosomal protein S20)
- AKR1C1 (aldo-keto reductase family 1 member C1)
- TOP2A (DNA topoisomerase II alpha)
- MAP4K4 (mitogen-activated protein kinase kinase kinase kinase 4)
- TPT1 (tumor protein, translationally-controlled 1)
- PLEKHA5 (pleckstrin homology domain containing A5)
- SRGN (serglycin)
- NAMPT (nicotinamide phosphoribosyltransferase)
- RPL28 (ribosomal protein L28)
- CXCL8 (C-X-C motif chemokine ligand 8)
- RPL32 (ribosomal protein L32)
- RPS4X (ribosomal protein S4 X-linked)
- PNISR (PNN interacting serine and arginine rich protein)
- RPL36A (ribosomal protein L36a)
- PPP2R2A (protein phosphatase 2 regulatory subunit Balpha)
- RPL7A (ribosomal protein L7a)
- ATP5F1E (ATP synthase F1 subunit epsilon)
- NUCKS1 (nuclear casein kinase and cyclin dependent kinase substrate 1)
- RPS10 (ribosomal protein S10)
- QKI (QKI, KH domain containing RNA binding)
- SLF1 (SMC5/6 complex localization factor 1)
- RACK1 (receptor for activated C kinase 1)
- COL8A1 (collagen type VIII alpha 1 chain)
- NUP58 (nucleoporin 58)
- ACTG1 (actin gamma 1)
- ZNF292 (zinc finger protein 292)
- ISG15 (ISG15 ubiquitin like modifier)
- MARCHF6 (membrane associated ring-CH-type finger 6)
- GREM2 (gremlin 2, DAN family BMP antagonist)
- ANTXR1 (ANTXR cell adhesion molecule 1)

Gene set: Allopurinol_NCI-H460
Allopurinol perturbation in NCI-H460 cell line (Tahoe Therapeutics)
